Organism: Mus musculus
Source: Enrichr library RummaGEO DrugPerturbations 2025
Set type: genes differentially expressed after treatment with a drug or compound
Resource: https://rummageo.com/

Up-regulated or higher (1385):
Clcn7 Iqgap1 Adra1d Qrich1 Map4 Slx4ip Sash1 Cacnb3 Cd247 Ldlr Myadm Ust Slc26a1 Calr Traf2 Zswim4 Mpg Tgif2 Msantd4 Ssr3 Irf8 Trpc4ap Xkr6 Marcksl1 Arrdc4
Nisch Id2 Csnk1g3 Csrnp1 Fam98b Cept1 Gadd45a Pdgfrb Il6 Procr Rnf185 Tfec Dennd4a Leng9 Pkp4 Atosb Mafk Mapkapk2 Gpatch2l Zc3h7a Picalm Zeb2 Atp7b Spata13 Eid3
Wdfy3 Acp3 Marcks Lpar1 Slc3a2 Dram1 Rhbdd1 Gorasp2 Adcy4 Myof Sgms2 Usp32 Gcnt2 Tlnrd1 Hk2 Cd80 Gng5 Vcan Csf3 Slc25a25 Ncf4 Prr5l Rac3 Ampd3 Il4ra
Slpi Zdhhc6 Rnf19b Pim1 Vdac3 Cd55 Cyria Siglec1 Ywhag Hdc Heca Soat2 Anxa7 Canx Ly75 Arl5c Samd9l Fam219a Thbs1 Tnfaip2 Dync1h1 Epg5 Alas1 Ik Socs1 Sec23b
Ccdc88b P2ry2 Lix1 Gclm Pim3 Tmbim6 Gpr34 Nr1d1 Acod1 Spop Psd Il13ra1 Plbd1 Klf6 Robo2 Nktr Ptgs2 Neurog2 Stx5a Zswim8 Dhrs3 Jdp2 Ticam2 Rnd1 Tmem87b
Eprs1 Ccl2 Cebpd Tmem171 St3gal1 Irak3 Fermt3 Mmp8 Tnfsf15 Il12rb1 Trpm4 Abca1 Llph Ccdc194 Mvd Cd48 Sppl2a Derl3 Rab5a Rbm39 Snx10 Cop1 Gsap Il1a Stat3
Nucb2 Il12b Nfe2l2 Akirin1 Rap1b Pafah1b1 Acsl4 Aoah Srgn Dnajb5 Phyhip Dgkh Smim10l1 Fbxo30 Gtf2a1 Abtb2 Fabp3 Cd82 Lrp10 Manf Rnf180 Pik3ap1 Usp47 Tshz1 Coro1a
Pdpn Vegfc Slc2a1 Def6 Zfp639 Trafd1 Gramd1a Cmtm6 Rnf145 Fndc3b Dtx2 Fam241a Adm Hnrnpdl Nos2 Lgals3bp Dnajc3 Abracl Tle3 Tmem176a Gca Mknk1 Tent5a Lancl3 Pdcd6ip
Tmcc1 Lpcat2 Snx20 Psma6 Sec24a Jak2 Trps1 Braf Rnd3 Cnppd1 Mia3 Golgb1 Rab11fip1 Heg1 Pwp1 Arid3a Trabd Alg12 Rnf111 Kremen1 Lcn2 Fosb Ssh2 Ell2 Clec5a
Lysmd3 Adprh Dach1 Rapgef2 Kdm4a Gars1 Srpra Pnrc1 Lcp2 Gck Smurf1 Gmppb Enox2 Cp Plek Tmem39a Celsr3 Erbin Clec4e Il18bp Fpr2 Mideas Pde4b Rab1a Atg13
Ccdc122 Apbb1ip Ptpn23 Mgat4a Zfp655 Radx Foxn2 Igf2bp2 Ankrd33b Ptpn12 Exd1 Bcl2l2 Ch25h Hsd17b12 Skic3 Gfra2 Tmem132e Acsl1 Tnfsf9 Ass1 Blnk Mafg Tab2 Hinfp Bcl3
Dnaaf9 Hbs1l Sdf2l1 Slc7a1 Slc7a2 Spic Sgms1 Zfp513 Tmprss5 Cd274 Slc25a37 Ninj1 Tbc1d2b Per1 Phlda1 Cdc42ep2 Ppp1r12b Zhx1 Pdia6 Tbk1 Kif3b Camta2 Pde10a Mturn Fgl2 Ehbp1l1
Il36g Nr1h3 Tmsb4x Mex3c Wsb1 Ap3b1 Ctnnd1 Vmp1 Rap1gds1 Osbpl3 Mxd1 Prex1 Tmem87a Selenok Tnfrsf14 Mthfd2 Lad1 Rbpj Gmpr2 Lrrc8d Snx6 Hivep2 Ccdc50 Gadd45b Zc3h12c
Dnajb6 Arhgap4 Tlr6 Tnfaip3 Rasgef1b Ccbe1 Olr1 P4ha2 Lrrc25 Ifnb1 Ube2z Rtl5 Egr1 Dctn4 Hspa9 Btaf1 Ctu1 Cd52 Sec24d Stx6 Igsf9 Ifrd1 Tars1 Tpr Plcxd2
Ets1 Arap1 Isg20 Fnbp1l Trim35 Gnb1 Mpzl1 Pnpla8 Man1a Copa Krcc1 Tfe3 Slc24a5 Rasgrf1 Pik3c2a Ccnt1 Casz1 Asb1 Cd72 Tmod3 Gpr153 Usp18 Il1b Helz2 Aff1
Cd38 Denr Stau1 Fzd1 Heatr6 Lnpep Insig1 Ccdc47 Ggnbp2 Vps13d Adgb Myh9 Pid1 Ostf1 Rhog Anp32a Tiparp Iqgap2 Ctsc Nadk Cers4 Arrb2 Spaca6 Zfand6 Tmc3
Nrp2 Lrch3 Ikzf1 Atp6v0a1 Myef2 Gab1 Vcl Ccnt2 Hp Ggct Ndel1 Dcbld2 Acadsb Aifm1 AU040320 Otulin Klf3 Has1 Psen1 Cd40 Ralgapa2 Ppm1k Xkr8 Artn Srgap2
Jade2 Smim36 Vgf C3ar1 Susd6 Dusp2 Mtcl2 Hdlbp Fth1 Igf2bp1 Fpr1 Znrf1 Ythdc1 Rest Zdhhc12 Mitf Arid5b Slc26a2 Nab1 Aldh6a1 Plekhm3 Tmem176b Fbrs Pcdhac2 Mon2
Tcp11l1 Tsku Bcl10 Ptpre Cfap74 Pdia3 Herc2 Il10ra Mmp9 Tbcel Rbbp8 Ngly1 Crlf3 Sntb2 Cltc Mrc1 Atp6v1e1 Mthfr Tbc1d10b Coq10b Syvn1 Ube2h Tbce Fbxo38 Ccr9
Rasgrp1 Ticam1 Brpf1 Rtp4 Ap2b1 Dcaf12 Ecpas Pik3ca Aff4 Slc7a11 Ptafr Sema4c Peli1 Bsdc1 Birc2 Mmp13 Itpkc Ccnl1 Mdfic Osbp Spi1 Tbpl1 Sec23a Eif4g2 Abraxas2
Pdzd8 Eif3a Adgre1 Kctd19 Maf Ier5 Atp2c1 Anxa5 Ppp1r9b Rps27a Lipg Pou2f2 Btg2 Hck Sel1l Tma16 Cmklr1 Hivep1 Ereg Crtc2 Cog3 Shoc2 Ptgir Batf Sema3c
Tet2 Dock10 Il1rl2 Hectd1 Tnfrsf8 Junb Ciart Serpinb2 Uso1 Prkcd Ppfia3 Filip1l Sec23ip Ppp4r2 Plaur Gmfg Zfand5 Zc3hav1 Tmem128 Armc7 Fndc3a Bmp2k Kcna3 Col27a1 Fam32a
Ptpn11 Gmnn Swap70 Ap4b1 Txnl1 Foxp1 Fgr Coro1b Bnip2 Msn Slc31a1 Ly96 Abcc1 Ammecr1l Esrra Prdm2 Pak1ip1 Rabep1 Magohb Hyou1 Sh3bp4 Heatr9 Mapk14 Nlrp3 Ric1
Ubap1 Rsad2 Dyrk2 Nploc4 Mtdh Cd14 Prr13 Fbxl3 Mrpl52 Zhx2 Smim3 Lsm14a Ripor2 Marchf1 Ms4a14 Pik3cg Irak2 Xaf1 Agpat3 Nxpe3 Syt7 Ppm1b Cd83 Nfkbie Atg4a
Atg12 Rtn1 Mapk8ip3 Slc2a6 Hgs Asap1 Or2h2 Hivep3 Itgb1 Akna Fhl3 Tanc2 Alpk1 Hcls1 Dram2 Cd53 Galnt3 Arid5a Slc49a3 Tbc1d13 Rgl1 Hook3 Msl2 Ppm1n Icosl
St3gal3 Chic2 Cd244a Ccl22 Slc31a2 Smap1 Arih2 Ptpru Gpcpd1 Rock1 Pim2 Hipk1 Noazfp Nfxl1 Glg1 Cul1 Txlng RNASET2 Rmc1 Lmo4 Pstpip2 Slc1a2 Nudt18 Sorbs3 Mbnl2
Pik3r5 Gbe1 Orai2 Dnajc21 Rnf19a Csde1 Nus1 Wasf2 Itsn1 Cd2bp2 Fbxw11 Dpf2 Ipmk Cd33 Gtpbp4 Pgd Fosl2 Map3k5 Supt6 Inpp5b Gosr1 Adam19 Dock4 Tnfrsf10b Gnpnat1
Wfs1 Laptm4a Piezo1 Fkbp15 Mtmr4 Sec16a Hcar2 Ube2e2 H3-3B Ccl5 Mertk Il1rn Rrbp1 Dnmt3l Gnai3 Arfgap3 Mmp25 Ube2f Slc35b1 Pla2g7 Zfp821 Edn1 Slc23a2 Tmed2 Twf1
Scarf1 Arpc5 Ccrl2 Vps37c Ndrg1 Etf1 Pip5k1a Litaf Kmt5a Aftph Napg Igsf8 Tlk2 Il12a Jak1 Nampt Rhoq Cybb Zscan26 Atf6b Tut7 Tmeff1 Atxn2l Mtmr3 Prkar2b
Cilp2 Rabgef1 Lrrfip2 Pstpip1 Slc39a7 Slc11a2 Tmco6 Nck1 Mapk7 Tnfrsf1b Sec22b Cr1l St3gal6 Sbno2 Kpna4 Sephs2 Areg Plpp5 Sesn2 Sqstm1 Ppp1r12a Dst Atf2 Slco3a1 Ptprc
Txndc9 Gtf2b Nfkbia Serp1 Pfkfb3 Pld2 Bltp1 Psmd10 Strip1 Vasp Odad4 Cd86 Atf4 Ddit3 Tnip1 Ahr Xbp1 Carhsp1 Dbt Fscn1 Cyfip1 Ezr Gtpbp2 Nfkbib Lrrc8c
Clec12a Msantd3 Clec4d Rftn1 Ehd1 Wars1 Trib3 Fas Ypel5 Malt1 Cdc42se2 Slc36a4 Stk17b Nupr1 Rhbdf2 Tlr2 Cish Sowahc Myo1b Rac2 Appl1 Aars1 Mapkapk3 Ficd Wdr31
Myo1c Tmem132a Ptpn6 Cggbp1 Cd302 Uba5 Sphk2 Vav1 Cdk2ap2 Ncor1 Ier3 Prkcb Foxp4 Nfkb2 Son Abhd17c Fgd3 Crk Csf2 M6pr Zbtb21 Gch1 Srxn1 Slamf7 Psmc6
Csf1 Il1r1 Nfe2l1 Cflar Rilpl2 Reps1 Maff Marf1 Rab11a Sntb1 Txlnb Trim13 Ophn1 Plagl2 Agtrap Stxbp3 Ppp2r5a Tm2d1 Daxx Tmbim4 Dnajb9 Rapgef1 Csf3r Rusc2 Ca13
Sema6d Chac1 Sbf2 Eif2s2 Cers6 Pak2 Ugcg Nfil3 Stap1 Igsf6 Arhgap30 Map3k8 Itpkb Pogz Gfi1 Ist1 Sde2 Ibtk Rab6a Pik3r6 Cyfip2 Necap1 Otud5 Lims1 Dhx38
Trib1 Parp14 Hacd3 N4bp1 Ppp1r21 Ift57 Zdhhc18 Hpn Epha4 Mcemp1 Epha7 ZNF236 Tax1bp1 Ralgds Smox Zmynd15 Itgam Slc7a8 Ssh3 Them4 Col19a1 Lif Zfp106 Pgap2 Mdm4
Tmem170b Tm9sf4 Sema4b Flot1 Jund Tmem38b Il17rd Selenos Mmp14 Ikbkb Mcf2l Aqp3 Smad1 Mvp Ms4a7 Nhs Tmem123 Usp16 Rgs17 Zfp36 Plpp3 Mettl6 Jag1 Adgrl2 Tmem230
Slamf9 Zfand3 Chp1 Adgrf1 Gpr84 Mpp1 Chd1 Mtpn Stk38l Sox5 Prpf38b Acsl5 Aif1 Tbc1d9 Tank Ddx5 Sdad1 Gcc1 Nrdc Zfyve16 Mocs1 Tada2b Stab1 Edem1 Arl1
Fcrl2 Ubr2 Cables2 Ell Ednrb Adora2b Eva1b Rtn2 Kdm6b Lrch1 Vti1a Zfp263 Rars1 Mmadhc Ms4a4a Mtm1 Rel Mecr Sema4a Evi5 Src Gpr31 Slc15a3 Gpr157 Piga
Pf4 Arhgef3 Nfkb1 Anxa3 Tox4 Lcp1 Mx1 Pea15a Grk2 Ptprj Serinc1 Pfkp Kansl1l Ubr4 Stom Ppm1a Rtn4 Trim46 Sec14l1 Fam114a1 Fam53c Osm Ext1 Pja2 Fmnl2 Blvrb
Pced1a Txnrd1 Stx11 Rffl Ero1a Igfbp7 Pigv Hbp1 Cpeb2 Nr4a3 Nmt1 Lox Adgrg6 Abr Vamp5 Depp1 Shc1 Zfp703 Atp8b4 Pdia4 Prrc1 Il20rb Acp2 Ccdc71l Lztfl1
Zbtb5 Ncoa7 Sltm Niban3 Pgs1 Nod2 Dnaja2 Ripk2 Slc40a1 Raf1 Pggt1b Derl1 Cacnb1 Hectd2 Ppfibp2 Ptges Ppp1r11 Ttc39b Tifa Chd2 Slc25a33 Ctsz Gab2 Rasa4 Gdf15
Mmp27 Notch2 Cfb Gng12 Mlxipl Slc49a4 Slc13a3 Hmox1 Bst1 Mfap3l Rbm18 Tspyl2 Fyb1 Vcp Trem1 Sptlc2 Cldnd1 Suco Itgal Sav1 Sla Tbc1d9b Slmap Ube2j1 Adora2a
Hspbap1 Sqor Tnfaip8 Eloa Itpripl2 Sdk2 Rassf1 St7 Dnajb11 Me1 Gfpt1 Ttc39c Stk40 Irf1 Cd74 Arhgap31 Pla2g4a Mefv Wwc2 Ubxn4 Acvr1b Rspry1 Cry1 P2rx4 Tnnt2
Rnf149 Rab33b Fcrl5 Psme2 Lgals9 Isg15 Plekhg1 Il27 Lcor Itga5 Flrt3 Atp2b4 Plk3 Prdm1 Esyt1 Cnksr2 Snap23 Wdr37 Txndc11 Diaph2 Rb1 Tmigd1 Rab10 App Mrpl45
Larp4b Derl2 Itga9 Ptger2 Xylt2 Stk38 Zbtb7b Stard5 Qtman Gsr Msr1 Dnajc13 Psmc1 Ubp1 Akirin2 Ppp1r15a Dennd5a Gsk3b Pag1 Gripap1 Slc33a1 Clcn6 Lmbrd1 Aloxe3 Pofut1
Sall3 Rab32 Setd5 Slc11a1 Srp19 Dusp8 Cxcl16 Psmd11 Ago3 Trappc6b Abcc5 Impact Wtap Skil Septin8 Ntng2 Prickle1 Prdx5 Syk Gja1 Lst1 Atp2a2 Gpd2 Fyco1 Cd47
Surf4 Ppard Adam9 Cdc42bpg Hapstr1 Sbno1 Plpp1 Dld Rap2b Tnf Sirpa Snx18 Asns Lrrc75a Mettl3 St18 Creb5 Hvcn1 Agfg1 Rnf114 Ldlrad3 Sh3bp5 Spty2d1 Hspa5 Cdkn2b
Polr3d Socs3 Rsrc2 Morf4l2 Dusp16 Ikbke Tes Fam43a Usp25 Aqp9 Dpysl2 Ets2 Ncf2 Ccdc186 Kcmf1 Clint1 Tgs1 C1qa Prdx1 Dync1i2 Agpat4 Cpd Notch1 Itgb8 Cdkn1a
Dennd1a Tnfaip1 Niban1 Siah2 Ccdc86 Taf15 Ghitm Actr3 Marco Shisa3 Cox17 Rnf6 Pisd Samd4b Slc7a5 Plcb1 Rb1cc1 Lrrc63 Lgals8 Arf4 Csf1r Nfkbiz Nars1 Ncf1 Dcun1d3
Mcoln2 Zscan29 Herpud1 Pnp Gpr85 Ak4 Specc1l Dhx40 Susd2 Mfsd8 Hsp90b1 Eeig2 Eml2 Cpeb4 Rnf24 Gas7 Pon2 Kif3c Rims3 Cln5 Slc38a2 Skap2 Dmxl2 Ebi3 Sh3glb1
Tagap Mllt11 Myd88 Rraga Arg2 F10 Arhgap12 Exoc3l4 Dse Arl8a Tspan3 Golga3 Pitpnm1 Sod2 Bcat2 Pilra Acot9 Ptx3 Lrrc59 Upp1 Dclre1b Sdc4 Cep83 Osgin2 Inhba
Traf1 Relb Tpm4 Vhl Ccdc125 Slc30a7 Acbd3 Creld2 Mob3c Flnb Slc7a7 Egfr Riox2 Tor1aip1 Zc3h12a Npepps Milr1 Ccdc134 Daam1 Riok3 Mllt6 Gpr18 Cebpb Slc1a4 Cyb5a
Rela Sec61a1 Apoe Mctp1 Ly9 Ifih1 Nlrc4 Rapgef5 Rlim Ttc19 Rnf14 Herc4 Eea1 SLC35G6 Tlr1 Tasl Riok2 Tpp2 Rassf4 Selenoo Sec24c Lacc1 Slc12a6 Adam17 Bfar
Azin2 Trpm2 Rab20 Gchfr Srsf5 Ints12 Tsc22d2 Klf7 Nod1 Slc38a7 Eif5 Rbpms Cbl Slc39a13 Tmem68 Lyn Atp6v0d1 Ppp4r1 Ahrr Il17ra Mtmr14 Ccr7 Tpbg Icam1 Ppm1h
Cdr2 Vamp2 Hif1a Il21r Kctd12 Rras Abi1

Down-regulated or lower (1446):
2900026A02Rik Aaas Aagab Aarsd1 Abca2 Abcb8 Abcc3 Abcd1 Abcg1 Abhd12 Abhd14a Abhd2 Abhd8 Acaa2 Acadl Acadm Acap3 Acox3 Acsf2 Actn4 Adam8 Adamts10 Add3 Adgre5 Adgrg1
Adi1 Adipor2 Adissp Adpgk Adss1 Afdn Agap1 Agfg2 Ahcy Ahcyl2 Ahnak Ajuba Ak3 Akr1b1 Akr7a5 Akt1 Aldh9a1 Aldoc Alg10 Alms1 Amigo1 Amz1 Anapc15 Anapc5 Angpt2
Angptl2 Angptl4 Ank Ankle1 Ankrd10 Ankrd13b Ankrd29 Anks6 Anln Ano6 Anp32b Anp32e Antxr2 Anxa1 Anxa11 Ap1s3 Apex1 Apobec1 APOBEC3H Arhgap18 Arhgap19 Arhgap25 Arhgap33 Arhgap39 Arhgap45
Arhgef10l Arhgef39 Arhgef40 Arhgef7 Arl11 Arl6ip1 Armc9 Armcx2 Armcx6 Arpp19 Arrdc3 Arsb Asf1b Asph Aspm Asrgl1 Atad2 Atad5 Atg9b Atmin Atp13a2 Atp1a1 Atp1a3 Atp2a3 Atp6v0d2
Atp6v1b2 Rad54l Aunip Aurka Aurkb Avpi1 B3glct B3gnt3 B3gnt8 B4galnt1 B4galt4 Bag2 Bahcc1 Baiap2 Bambi Bard1 Bbs9 Bcar3 Bckdk Bcl7a Bcl9l Bend4 Bex3 Bhlhe40 Bid
Bin3 Birc5 Bltp2 Bmf Bola1 Bora Brca1 Brca2 Bri3bp Brip1 Bsn Btbd6 Bub1 Bub1b Bzw2 C1qbp C1qtnf12 C2cd3 C5ar2 Ca5b Cacna1a Cacng8 Cadm1 Calhm2 Calm2
Camk1 Camk2b Camsap3 Cant1 Capn2 Capn5 Card11 Card19 Casp2 Casp3 Casp7 Casp8 Casp9 Castor2 Cbx2 Cbx3 Cbx5 Cbx6 Cbx7 Ccdc14 Ccdc34 Ccdc69 Cchcr1 Ccna2 Ccnb1
Ccnb2 Ccnd1 Ccnd3 Ccne1 Ccne2 Ccnf Ccsap Cd180 Cd207 Cd276 Cd28 Cd300a Cd300lb Cd320 Cd34 Cd68 Cd84 Cd9 Cdan1 Cdc20 Cdc25b Cdc42ep3 Cdc45 Cdc6 Cdc7
Cdca2 Cdca3 Cdca5 Cdca7 Cdca7l Cdca8 Cdk1 Cdk2 Cdk20 Cdk4 Cdk5rap2 Cdkn1c Cdkn2c Cdkn2d Cdkn3 Cenpa Cenpe Cenpf Cenph Cenpi Cenpk Cenpl Cenpm Cenpn Cenpq
Cenps Cenpx Cep128 Cep131 Cep164 Cep170b Cep55 Cep57l1 Cep68 Cep72 Cep78 Cep85 Cep89 Cercam Cerk Cers2 Cfap20 Cfap298 Cgnl1 Chaf1a Chaf1b Chchd6 Chek1 Chek2 Chn2
Chst3 Chtf18 Cibar1 Cic Cip2a Ckap2 Ckap2l Ckap4 Ckap5 Ckb Cks1b Clec7a Cln6 Clspn Cluh Cmas Cmbl Cmc2 Cmtm4 Cnbd2 Cndp2 Cnnm3 Cnot9 Cntrob Col18a1
Col4a1 Col4a2 Col4a5 Colec12 Colgalt1 Comt Coq2 Coro1c Cpe Cpt1a Cracr2b Creg1 Creg2 Crip1 Crot Crtap Crybg1 Cryl1 Cryz Cspg4 Cstf2 Cstpp1 Ctc1 Scp2 Ctdsp2 Ctdspl
Ctnnb1 Ctnnbip1 Ctps1 Ctsl Cttnbp2nl Cux1 Cxcl14 Cxcr4 Cyp27a1 Cyp2s1 Cysltr2 Cyth1 Cytip Cyth4 D2hgdh Dab2 Dag1 Dagla Daglb Dars2 Dbf4 Dcstamp Dctd Dctpp1 Ddx11 Def8
Dek Dennd2c Depdc1b Depdc5 Dgcr8 Dgkd Dglucy Dhcr24 Dhcr7 Cit Dhfr Dhrs13 Dhrs9 Dhx34 Diaph3 Dipk1a Diras2 Disp1 Dkc1 Dlgap5 Dmpk Dmwd Dna2 Dnajb13 Dnajc15
Dnajc9 Dnase2a Dnmt1 Dnmt3a Dnph1 Dock2 Dot1l Dppa3 Dpy19l1 Dpy30 Dscc1 Dsn1 Dtl Dtymk Dusp1 Dusp3 Dusp4 Dusp5 Dusp7 Dusp9 Dut Dync2i2 Dync2li1 Dynll2 Dyrk3
E2f1 E2f2 E2f6 E2f7 E2f8 Echdc3 Ect2 Eef1a2 Eeig1 Efcab11 Efr3b Egln1 Ehmt2 Ei24 Eif2ak4 Eif2d EIF2S3 Eif3j1 Eif4b Eif4ebp2 Elmo2 Elovl5 Elovl6 Elp2 Emp1
Emp2 Enc1 Endod1 Engase Enkd1 Entpd1 Entpd6 Entrep3 Epb41l1 Epha2 Ephx1 Eps8 Epsti1 Ercc6l Ergic1 Erh Ermp1 Erp29 Esco2 Espl1 Etaa1 Erf Etv5 Exo1 Exosc5
Exosc7 Exosc8 Eya1 Ezh2 Fabp7 Fads1 Fads2 Fam110a Fam110b Fam111a Fam117a Fam185a Fam78a Fam78b Fanca Fancb Fancd2 Fancg Fanci Fasn Fblim1 Fbxo21 Fbxo31 Fbxo5 Fen1
Fgd2 Fgfr1 Fignl1 Fkbp4 Fkbp5 Flrt2 Flvcr1 Fmnl1 Fnbp1 Fos Foxm1 Foxred2 Frmd4a Frmd4b Frrs1 Fuca1 Fut7 Fxyd5 Fzd7 Gadd45g Galc Galk1 Galk2 Galnt10 Galnt12
Galnt2 Galnt7 Galnt9 Gamt Gan Gart Gask1b Gcat Gcnt1 Gcsh Rgs16 Gdf3 Gdpd5 Gen1 Gga2 Gins1 Gins2 Gins3 Gins4 Git1 Gla Glrx5 Gltp Glul Gm2a
Gmnn Gmpr Gnb1l Gnb4 Gnpda1 Gnptab Golm1 Got2 Gpd1l Gpnmb Gpr137b Gpr146 Gpr176 Gpr180 Gpr183 Gprc5c Gpx1 Gpx3 Gramd4 Grhl3 Grk6 Gsn Gtf2i Gtf3a Gtse1
Gusb H2ax H2az1 H2az2 H6pd Habp4 Hacd4 Hadh Hao1 Haspin Hat1 Haus1 Haus4 Haus5 Haus6 Haus8 Havcr2 Hdac6 Hdac9 Hdgf Heatr5a Hells Hfe Hgsnat Hhex
Hip1 Hirip3 Hjurp Hk1 Hmga1 Hmga2 Hmgb1 Hmgb2 Hmgb3 Hmgn1 Hmgn2 Hmmr Hnrnpab Hnrnpl Hpse Hrob Hs6st1 Hsd17b10 Hsd3b7 Hsph1 Hyal1 Ica1 Icam2 Icmt Id1
Idh2 Idh3a Ier5l Ifi30 Ift140 Ift27 Igf1r Igfbp4 Igfbp6 Igsf11 Igsf3 Il12rb2 Il16 Il27ra Il6st Ilf2 Impa2 Impdh2 Incenp Inf2 Ints7 Iqce Iqgap3 Irag2 Isoc1
Itga6 Itgax Itgb2 Itgb5 Itgb7 Itpr1 Itpr3 Ivns1abp Jmjd1c Jmjd7 Jpt2 Kank2 Kank3 Kat14 Kat2a Kcne3 Elk3 Kcnj2 Kcnn4 Kctd17 Kdm2b Kdr Khk KIAA0040 KIAA0586
Kif11 Kif14 Kif15 Kif18a Kif18b Kif20a Kif20b Kif22 Kif23 Kif24 Kif2c KIF4A Kif5c Kifc3 Kitl Klc4 Klf10 Klf2 Klf4 Klhdc4 Klhl21 Klhl3 Klhl6 Kmt5c Knl1
Knop1 Knstrn Kntc1 Kpna2 Ksr2 L3mbtl2 Lama3 Laptm5 Lasp1 Lbh Lbr Ldha Ldlrap1 Lfng Lgals3 Lhfpl2 Lig1 Lin9 Lipa Llgl1 Lmln Lmna Lmnb1 Lmnb2 Lmtk2
Lonrf3 Lpar5 Lpcat1 Lpl Lpxn Lratd2 Lrp1 Lrp5 Lrp8 Lrr1 Lrrc10b Lrrc20 Lsm2 Lsm6 Lsp1 Lsr Lyl1 Mad2l1 Mafb Maged1 Mamdc2 Maml3 Mamld1 Man1c1 Man2a2
Man2b1 Manba Map2k3 Map3k1 Map3k14 Map3k4 Map3k9 Map4k1 Marveld1 Mast3 Mastl Matk Mavs Maz Mbd4 Mboat1 Mboat7 Mcm10 Mcm2 Mcm3 Mcm4 Mcm5 Mcm6 Mcm7 Mcm8
Mdc1 Mdh1 Mef2c Melk Metrn Mettl27 Mfge8 Mfng Mfsd12 Mfsd6 Mgst2 Mgst3 Mical1 Mical2 Mical3 Mid1ip1 Midn Miga1 Miip Mip Mis18a Mis18bp1 Mki67 Mknk2 Mlec
Mmp12 Mms22l Mns1 Mocos Mospd3 Mppe1 Mprip Mre11a Mrpl28 Mrpl40 Mrpl49 Msh2 Msh3 Msh6 Msl3 Msmo1 Msra Mthfd1 Mtmr10 Mtmr11 Mtss1 Mxd3 Mxi1 Mybl2 Mycbp2
Myo1f N4bp3 Naa10 Naa40 Naglu Nanos1 Nap1l1 Napsa Nasp Nav2 Ncapd2 Ncapd3 Ncapg Ncapg2 Ncaph Ncaph2 Nceh1 Nck2 Ncs1 Ndc1 Ndc80 Ndrg3 Ndrg4 Ndst1 Ndst2
Ndufb5 Nectin1 Nedd4l Neil3 Nek2 Nek6 Nemp1 Nemp2 Neurl1b Nfam1 Nfatc1 Nfic Nfix Nhsl3 Niban2 Nicn1 Nipal3 Nipsnap1 Nkain1 Nlrc3 Nlrp10 Nme4 Nmral1 Nnt Myc
Nol4l Nono Notch4 Npas4 Npc1 Nphp1 Nptx1 Nptxr Nqo2 Tec Nrm Nrp1 Nrros Nsd2 Nsl1 Nsmce4a Nt5dc2 Nudt1 Nudt13 Nudt19 Nudt5 Nuf2 Numa1 Numb Nup107
Nup155 Nup210 Nup35 Nup85 Nusap1 Oaz1 Obi1 Ociad2 Ocstamp Odc1 Oip5 Oit3 Olfm1 Olfml3 Orc1 Orc6 Osgep Oxct1 Pa2g4 Pacc1 Pacrg Padi2 Padi4 Palb2 Pald1
Palm Pals2 Pank1 Paqr4 Paqr7 Park7 Parp1 Parp3 Parpbp Parvb Parvg Pask Patz1 Paxip1 Pbdc1 Pbk Pcdh7 Pcdha6 Pclaf Pcna Pcp4l1 Pcyox1 Pcyox1l Pde2a Pde3b
Pde8a Pdgfa Pdk1 Pdlim5 Pds5b Pdxk Pfas Pfkfb4 Pfkm Pgap6 Pgp Phf19 Phka2 Phospho1 Pianp Pias3 Pidd1 Pif1 Pigq Pik3r2 Pimreg Pip4k2a Pip4k2c Pip5k1c Pithd1
Pitpna Pkmyt1 Pak1 Pla2g15 Plau Plcd3 Plekha2 Plekhf1 Plekhg3 Plekhh2 Plekhm1 Plekhm2 Plekho1 Plekho2 Plk1 Plk4 Plod1 Plp2 Plpp2 Plxdc1 Plxna2 Plxna4 Plxnb2 Pmf1 Pnpla2
Pnpla7 Poglut3 Pola1 Pold1 Pold3 Pole Pole2 Pole3 Polh Polq Rpa2 Polr2e Polr3g Polr3h Pparg Ppat Ppdpf Ppfia4 Ppia Ppih Ppil1 Ppm1j Ppm1l Ppm1m Ppp1r3e
Ppp2r5c Prc1 Prcp Prdx4 Mbp Prim1 Prim2 Prkaca Prkch Prmt5 Prodh Prps1 Prps2 Prr11 Prr12 Prr15 Prrg4 Prune2 Psat1 Psen2 Psmb5 Psmc3ip Ptchd1 Ptgfrn Ptgs1
Ptk2 Ptma Ptms Ptpa Ptpn18 Ptpn22 Ptpro Ptprs Pwwp2b Pwwp3a Pmp22 Tns1 Pygb Qpct Rab11fip5 Rab19 Rab27a Rab31 Rab3d Rab3il1 Rab4a Rab7b Racgap1 Rad18 Rad50
Rad51ap1 Rad51c Rad54b Ranbp1 Rangap1 Rap2a Rasa1 Rasa3 Rasal1 Rasal2 Rasgrp3 Rassf2 Rassf3 Rassf7 Rassf8 Rbbp4 Rbbp7 Rbck1 Rbl1 Rbl2 Rbm38 Rcan1 Rcan3 Rcbtb2 Rcc1
Rcc2 Rdm1 Recql4 Reep4 Retreg3 Retsat Rfc2 Rfc3 Rfc4 Rfc5 Rfng Rfwd3 Rfx1 Rfx2 Rgl2 Rgs1 Rgs10 Rgs14 Rgs2 Rhno1 Rhobtb2 Rhov Rin1 Riox1 Ripk3
Ripor1 Rnase6 Rnaseh2a Rnaseh2b Rnasel Rnf144b Rnf150 Rnf157 Rnf166 Rnf183 Rnf227 Rnf26 Rnh1 Rogdi Rpa1 Rptor Rrm1 Rrm2 Rtel1 Rufy1 Rxra S100a10 S100a11 S100a4 S100a6
Sack1d Sack1f Sae1 Samd1 Sapcd2 Sash3 Satb2 Saxo6 Sbk1 Scarb1 Scarb2 Scin Scrib Sdc3 Sec11c Sel1l3 Selenoh Selenom Selplg Sema4d Sephs1 Septin6 Septin9 Sesn1 Setd7
Setdb1 Sfxn1 Sfxn3 Sgo1 SGO2 Spp1 Sgpp1 Sgsh Sgsm2 Sh2d3c Sh3bgrl3 Sh3pxd2a Shcbp1 Shfl Siae Sigmar1 Sik1 Sipa1l2 Sipa1l3 Siva1 Ska1 Ska2 Ska3 Skp2 Slbp Slc16a1
Slc17a5 Slc18a1 Rfc1 Slc19a1 Slc1a5 Slc20a2 Slc25a13 Slc25a39 Slc29a1 Slc2a3 Slc2a8 Slc35b2 Slc35b4 Slc35e4 Slc35f6 Slc37a2 Slc39a11 Slc39a6 Slc43a2 Slc43a3 Slc44a2 Slc45a3 Slc46a1 Slc5a3 Slc66a3 Slc6a17
Slc6a19 Slc6a6 Slc6a8 Slc7a4 Lat2 Slc8a1 Slc9b2 Slco4a1 Slf1 Smad7 Smarca2 Smarcc1 Smc1a Smc2 Smc3 Smc4 Smpd4 Sms Smtn Smyd4 Sncaip Snrnp25 Snrpd1 Snx24 Snx29
Snx30 Snx5 Snx9 Sod1 Sord Sort1 Sox12 Sox4 Spag5 Spc24 Spc25 Spdl1 Specc1 Spice1 Spint1 Sppl2b Spred3 Spsb1 Sptbn1 Sqle Srgap3 Srpk2 Ssbp3 Ssrp1 St3gal2
St3gal5 St6gal1 St6galnac4 St6galnac6 Stac2 Steap3 Stil Stmn1 Stx2 Stx3 Suclg2 Sulf2 Sumo3 Sun1 Suox Susd3 Suv39h1 Svip Syce2 Syne3 Syngr1 Syngr2 Syt14 Tacc2 Tacc3
Tafa3 Tagln2 Taldo1 Tarbp1 Tars3 Tbc1d14 Tbc1d16 Tbc1d2 Tbc1d4 Tcf19 Tcf3 Tctn3 Tedc1 Tef Tfap4 Tfdp1 Tfdp2 Tfeb Tgfbr1 Tgm2 Thbd Them6 Tiam1 Ticrr Timeless
Timm50 Timp2 Tipin Tjp2 Tjp3 Tk1 Tle5 Tlr5 Tm4sf19 Tm7sf3 Tm9sf1 Tmem106c Tmem107 Tmem109 Tmem131l Tmem141 Tmem144 Tmem150b Tmem154 Tmem158 Tmem163 Tmem184b Tmem201 Tmem218 Tmem231
Tmem238 Tmem26 Tmem260 Tmem273 Tmem37 Tmem43 Tmem51 Tmem64 Tmem86a Tmem8b Tmem9 Tmem94 Tmpo Tmtc4 Tmx2 Tnfrsf11a Tnfrsf12a Tnfrsf9 Tnfsf12 Tnfsf14 Tnk2 Tomm40l Tonsl Top2a Topbp1
Tpcn1 Tpcn2 Tpgs2 Tpi1 Tpm1 Tpp1 Tpra1 Tpx2 Traf3ip3 Traip Trappc1 Trem2 Trim25 Trim28 Trim37 Trim59 Trmt2b Troap Tsc22d3 Tsen34 Tspan13 Tspan4 Tspan5 Ttk Ttc38
Ttc5 Ttc7 Ttf2 Ttll12 Ttyh3 Tuba1b Tubb4a Tube1 Tubg1 Tubgcp6 Tuft1 Tut4 Txndc16 Tyms Ubap2 Ube2c Ube2l6 Ube2t Ubtf Uchl1 Uck2 Ucn Ucp2 Uhrf1 Ulbp1
Umps Unc119 Unc119b Ung Usf1 Usp1 Usp2 Usp49 Usp6nl Vars1 Vash2 Vill Vim Vipas39 Vps18 Vps39 Blm Vps9d1 Vrk1 Vsir Wdfy1 Wdfy4 Wdhd1 Wdr6 Wdr62
Wdr7 Wdr76 Wdr90 Wdr91 Wee1 Wipf1 Wsb2 Wwp1 Xkr5 Rad51 Xrcc2 Xrcc5 Xrcc6 Xxylt1 Xylt1 Yeats2 Ywhah Zbtb12 Zbtb16 Zbtb42 Zc3h12d Zc3h7b Zcchc14 Zcchc24 Zdhhc14 Zdhhc8
Zfand2a Zfand4 Zfp367 Zfp36l1 Zfp36l2 Zfp41 Zfp608 Zfyve28 Zgrf1 Zkscan17 Zmiz1 Zmym3 ZNF362 ZNF395 Zranb3 Zwilch

Gene list: GSE117042 1 V 3 TUNICAMYCIN MOUSE
Study: GSE117042
